Trametinib (DMSO_PANC-1
Homo sapiens, Harmonizome dataset Tahoe Therapeutics Tahoe 100M Perturbation Atlas

Trametinib (DMSO perturbation in PANC-1 cell line (Tahoe Therapeutics)

Set type: drug perturbation
Association: gene-drug perturbation associations by differential expression of gene following drug perturbation
Measurement: gene expression by RNA-seq

Increased expression (100):
- TXNRD1 (thioredoxin reductase 1)
- SOD2 (superoxide dismutase 2)
- TRIO (trio Rho guanine nucleotide exchange factor)
- TNS3 (tensin 3)
- HSP90B1 (heat shock protein 90 beta family member 1)
- MBNL2 (muscleblind like splicing regulator 2)
- PLOD2 (procollagen-lysine,2-oxoglutarate 5-dioxygenase 2)
- SFTPA2 (surfactant protein A2)
- PABPC1 (poly(A) binding protein cytoplasmic 1)
- ERO1A (endoplasmic reticulum oxidoreductase 1 alpha)
- ZCCHC7 (zinc finger CCHC-type containing 7)
- SMG1 (SMG1 nonsense mediated mRNA decay associated PI3K related kinase)
- SQSTM1 (sequestosome 1)
- ABCC1 (ATP binding cassette subfamily C member 1 (ABCC1 blood group))
- P4HA1 (prolyl 4-hydroxylase subunit alpha 1)
- PTPRJ (protein tyrosine phosphatase receptor type J)
- GAPDH (glyceraldehyde-3-phosphate dehydrogenase)
- SPAG9 (sperm associated antigen 9)
- STAT3 (signal transducer and activator of transcription 3)
- FBL (fibrillarin rRNA 2'-O-methyltransferase)
- FTL (ferritin light chain)
- PCBP2 (poly(rC) binding protein 2)
- ADM (adrenomedullin)
- SUPT5H (SPT5 homolog, DSIF elongation factor subunit)
- RNF213 (ring finger protein 213)
- MED13L (mediator complex subunit 13L)
- SCD (stearoyl-CoA desaturase)
- SLC7A11 (solute carrier family 7 member 11)
- EEF1A1 (eukaryotic translation elongation factor 1 alpha 1)
- FTH1 (ferritin heavy chain 1)
- PICALM (phosphatidylinositol binding clathrin assembly protein)
- TRA2A (transformer 2 alpha homolog)
- KMT2C (lysine methyltransferase 2C)
- FLNB (filamin B)
- ELOVL5 (ELOVL fatty acid elongase 5)
- ADAM17 (ADAM metallopeptidase domain 17)
- GALNT2 (polypeptide N-acetylgalactosaminyltransferase 2)
- PPP6R3 (protein phosphatase 6 regulatory subunit 3)
- LDHA (lactate dehydrogenase A)
- MYH9 (myosin heavy chain 9)
- TSC22D2 (TSC22 domain family member 2)
- YBX1 (Y-box binding protein 1)
- HERC4 (HECT and RLD domain containing E3 ubiquitin protein ligase 4)
- UBR5 (ubiquitin protein ligase E3 component n-recognin 5)
- ABTB2 (ankyrin repeat and BTB domain containing 2)
- PARP14 (poly(ADP-ribose) polymerase family member 14)
- FMNL2 (formin like 2)
- GNPDA1 (glucosamine-6-phosphate deaminase 1)
- CALR (calreticulin)
- EIF4G2 (eukaryotic translation initiation factor 4 gamma 2)
- KDM2A (lysine demethylase 2A)
- PDIA3 (protein disulfide isomerase family A member 3)
- HSP90AB1 (heat shock protein 90 alpha family class B member 1)
- ANXA2 (annexin A2)
- BRD2 (bromodomain containing 2)
- B2M (beta-2-microglobulin)
- XPO1 (exportin 1)
- ROBO1 (roundabout guidance receptor 1)
- ATF6 (activating transcription factor 6)
- RAB1A (RAB1A, member RAS oncogene family)
- DPY19L1 (dpy-19 like C-mannosyltransferase 1)
- LMNA (lamin A/C)
- KDM6A (lysine demethylase 6A)
- PLEC (plectin)
- TMEM123 (transmembrane protein 123)
- HSPA9 (heat shock protein family A (Hsp70) member 9)
- KMT2A (lysine methyltransferase 2A)
- ZFP36 (ZFP36 zinc finger CCCH-type)
- DST (dystonin)
- SMAD3 (SMAD family member 3)
- GOLGA4 (golgin A4)
- BIRC6 (baculoviral IAP repeat containing 6)
- KTN1 (kinectin 1)
- TAF1D (TATA-box binding protein associated factor, RNA polymerase I subunit D)
- COL5A2 (collagen type V alpha 2 chain)
- HIVEP2 (HIVEP zinc finger 2)
- REV3L (REV3 like, DNA directed polymerase zeta catalytic subunit)
- EEF2 (eukaryotic translation elongation factor 2)
- USP12 (ubiquitin specific peptidase 12)
- DSCAM (DS cell adhesion molecule)
- RLF (RLF zinc finger)
- JAK1 (Janus kinase 1)
- TRPM7 (transient receptor potential cation channel subfamily M member 7)
- FXR1 (FMR1 autosomal homolog 1)
- PSMC4 (proteasome 26S subunit, ATPase 4)
- TPD52 (tumor protein D52)
- JUN (Jun proto-oncogene, AP-1 transcription factor subunit)
- NAMPT (nicotinamide phosphoribosyltransferase)
- PUM1 (pumilio RNA binding family member 1)
- NCKAP1 (NCK associated protein 1)
- PSME4 (proteasome activator subunit 4)
- ARIH1 (ariadne RBR E3 ubiquitin protein ligase 1)
- OGA (O-GlcNAcase)
- DDIT4 (DNA damage inducible transcript 4)
- NFKBIA (NFKB inhibitor alpha)
- ARID4B (AT-rich interaction domain 4B)
- SUCO (SUN domain containing ossification factor)
- PUM2 (pumilio RNA binding family member 2)
- SIK3 (SIK family kinase 3)
- CRABP2 (cellular retinoic acid binding protein 2)

Decreased expression (100):
- AKAP12 (A-kinase anchoring protein 12)
- ITGA2 (integrin subunit alpha 2)
- UACA (uveal autoantigen with coiled-coil domains and ankyrin repeats)
- TM4SF1 (transmembrane 4 L six family member 1)
- THSD4 (thrombospondin type 1 domain containing 4)
- PITPNC1 (phosphatidylinositol transfer protein cytoplasmic 1)
- SLC35F3 (solute carrier family 35 member F3)
- ERRFI1 (ERBB receptor feedback inhibitor 1)
- CD44 (CD44 molecule (IN blood group))
- VIM (vimentin)
- SERPINE1 (serpin family E member 1)
- WWTR1 (WW domain containing transcription regulator 1)
- VCL (vinculin)
- RPS16 (ribosomal protein S16)
- ASPH (aspartate beta-hydroxylase)
- PHLDA1 (pleckstrin homology like domain family A member 1)
- HMGA2 (high mobility group AT-hook 2)
- SLC4A7 (solute carrier family 4 member 7)
- TBC1D8 (TBC1 domain family member 8)
- PLEKHG2 (pleckstrin homology and RhoGEF domain containing G2)
- RTN4 (reticulon 4)
- SPRED2 (sprouty related EVH1 domain containing 2)
- SEMA4B (semaphorin 4B)
- NT5E (5'-nucleotidase ecto)
- MCL1 (MCL1 apoptosis regulator, BCL2 family member)
- CDCP1 (CUB domain containing protein 1)
- NPAS2 (neuronal PAS domain protein 2)
- UBASH3B (ubiquitin associated and SH3 domain containing B)
- ITGB5 (integrin subunit beta 5)
- CD59 (CD59 molecule (CD59 blood group))
- EEPD1 (endonuclease/exonuclease/phosphatase family domain containing 1)
- CARD18 (caspase recruitment domain family member 18)
- ACTN4 (actinin alpha 4)
- FHL2 (four and a half LIM domains 2)
- ATG7 (autophagy related 7)
- EFNA5 (ephrin A5)
- MT2A (metallothionein 2A)
- SLC38A2 (solute carrier family 38 member 2)
- MACF1 (microtubule actin crosslinking factor 1)
- ANKRD11 (ankyrin repeat domain 11)
- IMMP2L (inner mitochondrial membrane peptidase subunit 2)
- KCNQ5 (potassium voltage-gated channel subfamily Q member 5)
- PTPN12 (protein tyrosine phosphatase non-receptor type 12)
- ZNF780B (zinc finger protein 780B)
- ASAP2 (ArfGAP with SH3 domain, ankyrin repeat and PH domain 2)
- FOSL1 (FOS like 1, AP-1 transcription factor subunit)
- DGKD (diacylglycerol kinase delta)
- EGR1 (early growth response 1)
- DDAH1 (dimethylarginine dimethylaminohydrolase 1)
- DNMBP (dynamin binding protein)
- MCTP1 (multiple C2 and transmembrane domain containing 1)
- RAD51B (RAD51 paralog B)
- ANGPTL4 (angiopoietin like 4)
- IGF2BP2 (insulin like growth factor 2 mRNA binding protein 2)
- MAML3 (mastermind like transcriptional coactivator 3)
- PDE10A (phosphodiesterase 10A)
- BMAL2 (basic helix-loop-helix ARNT like 2)
- SMYD3 (SET and MYND domain containing 3)
- BMERB1 (bMERB domain containing 1)
- FAM3C (FAM3 metabolism regulating signaling molecule C)
- TMSB10 (thymosin beta 10)
- NHSL1 (NHS like 1)
- ITGA3 (integrin subunit alpha 3)
- ANTXR2 (ANTXR cell adhesion molecule 2)
- CENPF (centromere protein F)
- SPRED1 (sprouty related EVH1 domain containing 1)
- VMP1 (vacuole membrane protein 1)
- NAV2 (neuron navigator 2)
- DOCK5 (dedicator of cytokinesis 5)
- RNF220 (ring finger protein 220)
- NF1 (neurofibromin 1)
- MKI67 (marker of proliferation Ki-67)
- GPRC5A (G protein-coupled receptor class C group 5 member A)
- AP2B1 (adaptor related protein complex 2 subunit beta 1)
- F2RL1 (F2R like trypsin receptor 1)
- ZBTB20 (zinc finger and BTB domain containing 20)
- BCL2L1 (BCL2 like 1)
- SPRY4 (sprouty RTK signaling antagonist 4)
- ITPRID2 (ITPR interacting domain containing 2)
- PRAG1 (PEAK1 related, kinase-activating pseudokinase 1)
- SNX14 (sorting nexin 14)
- ST3GAL3 (ST3 beta-galactoside alpha-2,3-sialyltransferase 3)
- PRSS23 (serine protease 23)
- MOSMO (modulator of smoothened)
- AFAP1 (actin filament associated protein 1)
- CCND1 (cyclin D1)
- NABP1 (nucleic acid binding protein 1)
- PYGB (glycogen phosphorylase B)
- MAP1B (microtubule associated protein 1B)
- ABLIM3 (actin binding LIM protein family member 3)
- MYO10 (myosin X)
- PTPN14 (protein tyrosine phosphatase non-receptor type 14)
- DIAPH2 (diaphanous related formin 2)
- DHX32 (DEAH-box helicase 32 (putative))
- TFPI (tissue factor pathway inhibitor)
- SMURF2 (SMAD specific E3 ubiquitin protein ligase 2)
- SMURF1 (SMAD specific E3 ubiquitin protein ligase 1)
- DCBLD1 (discoidin, CUB and LCCL domain containing 1)
- ELL2 (elongation factor for RNA polymerase II 2)
- HIVEP3 (HIVEP zinc finger 3)
